Organism: Homo sapiens
Source: Harmonizome dataset LINCS L1000 CMAP Signatures of Differentially Expressed Genes for Small Molecules
Set type: small molecule perturbation
Association: gene-small molecule associations by differential expression of gene following small molecule perturbation
Measurement: gene expression by L1000 assay

Increased expression (120):
- CCND2 (cyclin D2)
- TUBB2A (tubulin beta 2A class IIa)
- CEBPA (CCAAT enhancer binding protein alpha)
- OAT (ornithine aminotransferase)
- TUBA1A (tubulin alpha 1a)
- CKB (creatine kinase B)
- CALM1 (calmodulin 1)
- MCOLN1 (mucolipin TRP cation channel 1)
- SERPINA3 (serpin family A member 3)
- FKBP1B (FKBP prolyl isomerase 1B)
- CHI3L1 (chitinase 3 like 1)
- BZW2 (basic leucine zipper and W2 domains 2)
- FHL1 (four and a half LIM domains 1)
- TPD52 (tumor protein D52)
- NR4A2 (nuclear receptor subfamily 4 group A member 2)
- GSN (gelsolin)
- ITM2A (integral membrane protein 2A)
- PTPRN2 (protein tyrosine phosphatase receptor type N2)
- KLF4 (KLF transcription factor 4)
- KIAA0513 (KIAA0513)
- EFNB2 (ephrin B2)
- MAP1LC3B (microtubule associated protein 1 light chain 3 beta)
- TBPL1 (TATA-box binding protein like 1)
- SERPINI1 (serpin family I member 1)
- CPM (carboxypeptidase M)
- DNAJC6 (DnaJ heat shock protein family (Hsp40) member C6)
- JPT1 (Jupiter microtubule associated homolog 1)
- TSPAN4 (tetraspanin 4)
- RAP1GAP (RAP1 GTPase activating protein)
- THY1 (Thy-1 cell surface antigen)
- EIF5A (eukaryotic translation initiation factor 5A)
- LPIN1 (lipin 1)
- FOSB (FosB proto-oncogene, AP-1 transcription factor subunit)
- DMBT1 (deleted in malignant brain tumors 1)
- PTP4A1 (protein tyrosine phosphatase 4A1)
- GEM (GTP binding protein overexpressed in skeletal muscle)
- REG1A (regenerating family member 1 alpha)
- GNG11 (G protein subunit gamma 11)
- GLRX (glutaredoxin)
- APLP2 (amyloid beta precursor like protein 2)
- TFPI (tissue factor pathway inhibitor)
- HMOX1 (heme oxygenase 1)
- NEU1 (neuraminidase 1)
- CITED2 (Cbp/p300 interacting transactivator with ED-rich tail 2)
- STXBP1 (syntaxin binding protein 1)
- TIPARP (TCDD inducible poly(ADP-ribose) polymerase)
- MAPRE2 (microtubule associated protein RP/EB family member 2)
- IGFBP5 (insulin like growth factor binding protein 5)
- PRKAR2B (protein kinase cAMP-dependent type II regulatory subunit beta)
- WDR47 (WD repeat domain 47)
- MEF2C (myocyte enhancer factor 2C)
- RRAGD (Ras related GTP binding D)
- H1-2 (H1.2 linker histone, cluster member)
- MS4A4A (membrane spanning 4-domains A4A)
- OLFM1 (olfactomedin 1)
- CA2 (carbonic anhydrase 2)
- ACOT7 (acyl-CoA thioesterase 7)
- PLA2G2A (phospholipase A2 group IIA)
- CRISPLD2 (cysteine rich secretory protein LCCL domain containing 2)
- PDGFRA (platelet derived growth factor receptor alpha)
- CPB1 (carboxypeptidase B1)
- SGPP1 (sphingosine-1-phosphate phosphatase 1)
- BNIP3 (BCL2 interacting protein 3)
- ICAM1 (intercellular adhesion molecule 1)
- PNMA2 (PNMA family member 2)
- NPC1 (NPC intracellular cholesterol transporter 1)
- DNAJB1 (DnaJ heat shock protein family (Hsp40) member B1)
- SLC2A3 (solute carrier family 2 member 3)
- BAMBI (BMP and activin membrane bound inhibitor)
- HPCAL1 (hippocalcin like 1)
- RAD9A (RAD9 checkpoint clamp component A)
- PDPK1 (3-phosphoinositide dependent protein kinase 1)
- PCDH9 (protocadherin 9)
- FBLN5 (fibulin 5)
- CCND3 (cyclin D3)
- PHLDA2 (pleckstrin homology like domain family A member 2)
- SLC1A1 (solute carrier family 1 member 1)
- HSPH1 (heat shock protein family H (Hsp110) member 1)
- PAPSS1 (3'-phosphoadenosine 5'-phosphosulfate synthase 1)
- SOX9 (SRY-box transcription factor 9)
- SCD (stearoyl-CoA desaturase)
- PCSK1 (proprotein convertase subtilisin/kexin type 1)
- STX1A (syntaxin 1A)
- SRSF6 (serine and arginine rich splicing factor 6)
- INSIG1 (insulin induced gene 1)
- PTGDS (prostaglandin D2 synthase)
- IER5 (immediate early response 5)
- IDI1 (isopentenyl-diphosphate delta isomerase 1)
- IFI6 (interferon alpha inducible protein 6)
- PRSS3 (serine protease 3)
- STC1 (stanniocalcin 1)
- ZDHHC11 (zDHHC palmitoyltransferase 11)
- PRKCZ (protein kinase C zeta)
- ATP6V1D (ATPase H+ transporting V1 subunit D)
- ALDH1A2 (aldehyde dehydrogenase 1 family member A2)
- CHGB (chromogranin B)
- BLVRA (biliverdin reductase A)
- MICAL2 (microtubule associated monooxygenase, calponin and LIM domain containing 2)
- KIF5C (kinesin family member 5C)
- MGP (matrix Gla protein)
- SLC24A3 (solute carrier family 24 member 3)
- EDNRA (endothelin receptor type A)
- PLAT (plasminogen activator, tissue type)
- NUTF2 (nuclear transport factor 2)
- DDIT4 (DNA damage inducible transcript 4)
- CSRP1 (cysteine and glycine rich protein 1)
- NRGN (neurogranin)
- GCH1 (GTP cyclohydrolase 1)
- C4BPA (complement component 4 binding protein alpha)
- 1060P11.3
- PCSK1N (proprotein convertase subtilisin/kexin type 1 inhibitor)
- H3C10 (H3 clustered histone 10)
- LDLRAD4 (low density lipoprotein receptor class A domain containing 4)
- LOXL2 (lysyl oxidase like 2)
- SPARC (secreted protein acidic and cysteine rich)
- PLA2G15 (phospholipase A2 group XV)
- NHERF1 (NHERF family PDZ scaffold protein 1)
- TSPAN13 (tetraspanin 13)
- CDKN1A (cyclin dependent kinase inhibitor 1A)
- ENPP1 (ectonucleotide pyrophosphatase/phosphodiesterase 1)

Decreased expression (60):
- ANK3 (ankyrin 3)
- ANP32B (acidic nuclear phosphoprotein 32 family member B)
- ATF5 (activating transcription factor 5)
- AUTS2 (activator of transcription and developmental regulator AUTS2)
- CDKN1B (cyclin dependent kinase inhibitor 1B)
- CEBPD (CCAAT enhancer binding protein delta)
- COMT (catechol-O-methyltransferase)
- ECPAS (Ecm29 proteasome adaptor and scaffold)
- EDN1 (endothelin 1)
- EGFR (epidermal growth factor receptor)
- EMX2 (empty spiracles homeobox 2)
- GOSR1 (golgi SNAP receptor complex member 1)
- GTPBP8 (GTP binding protein 8)
- HMGA2 (high mobility group AT-hook 2)
- HOXB7 (homeobox B7)
- ID4 (inhibitor of DNA binding 4)
- IGF2BP2 (insulin like growth factor 2 mRNA binding protein 2)
- IGF2BP3 (insulin like growth factor 2 mRNA binding protein 3)
- IGLL3P (immunoglobulin lambda like polypeptide 3, pseudogene)
- KEAP1 (kelch like ECH associated protein 1)
- KPNB1 (karyopherin subunit beta 1)
- KRT14 (keratin 14)
- LOC100505650
- LPL (lipoprotein lipase)
- LTF (lactotransferrin)
- MAGEA12 (MAGE family member A12)
- MAGEA3 (MAGE family member A3)
- MAGEA6 (MAGE family member A6)
- MDK (midkine)
- MECOM (MDS1 and EVI1 complex locus)
- MUC16 (mucin 16, cell surface associated)
- MYC (MYC proto-oncogene, bHLH transcription factor)
- NTS (neurotensin)
- PARP2 (poly(ADP-ribose) polymerase 2)
- PAX8 (paired box 8)
- PFN2 (profilin 2)
- PGLS (6-phosphogluconolactonase)
- PLK1 (polo like kinase 1)
- PTPRZ1 (protein tyrosine phosphatase receptor type Z1)
- PUF60 (poly(U) binding splicing factor 60)
- RPL38 (ribosomal protein L38)
- S100A2 (S100 calcium binding protein A2)
- SENP6 (SUMO specific peptidase 6)
- SFRP1 (secreted frizzled related protein 1)
- SINHCAF (SIN3-HDAC complex associated factor)
- SLC7A11 (solute carrier family 7 member 11)
- SMAD3 (SMAD family member 3)
- SNRPE (small nuclear ribonucleoprotein polypeptide E)
- SORL1 (sortilin related receptor 1)
- SUV39H1 (SUV39H1 histone lysine methyltransferase)
- TACSTD2 (tumor associated calcium signal transducer 2)
- TNS3 (tensin 3)
- TPD52L1 (TPD52 like 1)
- UPK1B (uroplakin 1B)
- VEGFA (vascular endothelial growth factor A)
- VTCN1 (V-set domain containing T cell activation inhibitor 1)
- YWHAE (tyrosine 3-monooxygenase/tryptophan 5-monooxygenase activation protein epsilon)
- ZHX2 (zinc fingers and homeoboxes 2)
- ZNF91 (zinc finger protein 91)
- ZW10 (zw10 kinetochore protein)

Gene list: BRD-A19037878_trichostatin A_RMUGS_6.0_h_10.0_um
